Organism: Homo sapiens
Source: Harmonizome dataset NIBR DRUG-seq U2OS MoA Box Gene Expression Profiles
Set type: drug perturbation
Association: gene-drug perturbation associations by differential expression of gene following drug perturbation
Measurement: gene expression by RNA-seq

Increased expression (3):
- EIF6 (eukaryotic translation initiation factor 6)
- RPS11 (ribosomal protein S11)
- COX8A (cytochrome c oxidase subunit 8A)

Decreased expression (14):
SYNCRIP, PANK4, NR2C2AP, PCBP1, PTPRJ, RIMKLB, VAMP7, HNRNPH3, TOP3A, IFI6, GPRIN1, UBE4B, APP, NOL7

Set: CC-00-ZO24_0.1uM
Dose=0.1uM, Picotamide, Prostanoid TP Antagonists targeting TBXA2R (Novartis, 4814)
Link: https://pubchem.ncbi.nlm.nih.gov/compound/4814
